Organism: Homo sapiens
Source: Harmonizome dataset CM4AI KOLF21J CRISPRi Gene Perturbation Atlas
Set type: gene perturbation
Association: gene-gene perturbation associations by differential expression of gene A following perturbation of gene B
Measurement: gene expression by RNA-seq

Increased expression (239):
CEMP1, PON1, DGAT2L6, RASA4B, RRAD, IL5RA, UMOD, SLC25A45, ZNF560, ARHGAP36, EPHX4, CRB2, TRIM15, CARD16, FAM167A, CHRNG, COLEC10, MS4A4E, PI16, ACTG2, SERPINA10, TMEM176B, PRELP, DMRTC1B, SIGLEC1,
RIMBP3C, S100A1, BRICD5, B3GNT8, RASSF6, CPLX4, SP2, CHRNB4, PRR22, KIAA1755, KIF2B, YY2, TRIM72, RFPL3, ANKRD34A, FAM221B, PTGFR, ADAMTSL5, F7, TDRD9, KCNE2, CX3CR1, OR6J1, HMGCLL1, LOC107986837,
YIPF7, AVPR1B, SPEM1, SPRR2F, FIMP1, C9orf43, PLCZ1, ABCC11, TMEM40, LY6H, TMOD4, GGTA1, TEKTL1, CPNE8-AS1, C17orf113, ACP7, UBE2L5, CBY2, CFAP206, DUSP29, HJV, CPHXL2, F5, DYNAP, CALCR,
TNFRSF19, CCDC13, PCDHA3, IZUMO4, FAM3D, FFAR2, KLHL35, SLCO1B3, SRL, CALCA, CATSPERD, ABCB11, GDF9, PABPC1L2B, C7, CNTFR, HSPB6, BHLHA9, DMBX1, OR2A12, UROC1, TMPRSS11D, TLDC2, ESAM, TPSB2,
SPINK9, ZFPM2, IL36R, BAHCC1, PCDH17, SLC22A24, KLK14, C10orf71, SLC52A1, NOX1, HHAT, APLNR, SMKR1, HDAC10, CEBPA, RAD51AP2, PKHD1L1, PDE2A, FAM107A, CATIP, GFY, TMEM253, SERPINB8, LAMB4, CXorf58,
C1orf185, DRC1, ZNF831, CYP2D6, CD28, CTRB1, PHOX2A, CFAP47, CEL, CFAP61, GDPD3, B4GALNT1, GPR62, INCA1, BTG4, KRTAP13-4, ATP6V0D2, SNTN, PPP1R3E, TMEM215, OR52A5, ACKR1, BCAS1, GCM2, DBH,
EYA4, ACTR3C, APOL1, KCNK13, ALOX15B, LOXHD1, TTC36, TEX38, TAS2R42, PRND, EBI3, NR2F2, WFDC12, PRSS53, AK8, TAS2R46, NPAS4, STK31, SPPL2A, BID, MAGEH1, TM9SF3, ING1, DNAJC4, HSD17B3,
MTFR2, LYRM7, ARPC3, FOXP4, ZSWIM3, RPL29, CTBP1, ATP5MC3, MERTK, RAB39A, IL4I1, GGACT, IFI16, CD63, NPR1, SERTAD4, ALK, CEP19, HIVEP3, NUTM2E, ACACA, ACAA2, GSPT1, LZTFL1, CCNI,
ADTRP, ADH6, GAPDHS, NRCAM, ARIH2, CDC25A, CAPS2, ZCCHC3, MXD4, TDRD3, BANF1, ZNF438, DIS3, ZNF599, CBX5, UHMK1, PLAGL2, CYP2R1, SPSB1, ZNF723, PFAS, C16orf89, SLC16A13, ATP2C2, CD4,
ZNF789, SPG7, MAP3K21, ZDBF2, MIER1, MPPED2, ZMPSTE24, WDR20, BTD, HTR1A, ARHGEF35, TC2N, KIAA1217, INAFM2

Decreased expression (111):
- ACSL3 (acyl-CoA synthetase long chain family member 3)
- ZNF667 (zinc finger protein 667)
- CTU2 (cytosolic thiouridylase subunit 2)
- CRYBB1 (crystallin beta B1)
- KCNE3 (potassium voltage-gated channel subfamily E regulatory subunit 3)
- TBKBP1 (TBK1 binding protein 1)
- CPN1 (carboxypeptidase N subunit 1)
- ODAD4 (outer dynein arm docking complex subunit 4)
- GALNT9 (polypeptide N-acetylgalactosaminyltransferase 9)
- CPED1 (cadherin like and PC-esterase domain containing 1)
- SCRT2 (scratch family transcriptional repressor 2)
- TFEB (transcription factor EB)
- RHBG (Rh family B glycoprotein)
- SLC24A4 (solute carrier family 24 member 4)
- ABCC3 (ATP binding cassette subfamily C member 3)
- HIGD1B (HIG1 hypoxia inducible domain family member 1B)
- LIN37 (lin-37 DREAM MuvB core complex component)
- VSTM2A (V-set and transmembrane domain containing 2A)
- FRMD1 (FERM domain containing 1)
- PKP3 (plakophilin 3)
- SLC26A3 (solute carrier family 26 member 3)
- ABCA2 (ATP binding cassette subfamily A member 2)
- GIP (gastric inhibitory polypeptide)
- UPP2 (uridine phosphorylase 2)
- HCST (hematopoietic cell signal transducer)
- MYOCOS (myocilin opposite strand)
- C1QTNF12 (C1q and TNF related 12)
- ARC (activity regulated cytoskeleton associated protein)
- FBP2 (fructose-bisphosphatase 2)
- CCN6 (cellular communication network factor 6)
- TRPV2 (transient receptor potential cation channel subfamily V member 2)
- TMED6 (transmembrane p24 trafficking protein 6)
- CDH15 (cadherin 15)
- PCDHA11 (protocadherin alpha 11)
- CALHM2 (calcium homeostasis modulator family member 2)
- LSMEM1 (leucine rich single-pass membrane protein 1)
- CYP2C8 (cytochrome P450 family 2 subfamily C member 8)
- MEOX2 (mesenchyme homeobox 2)
- GBA1 (glucosylceramidase beta 1)
- EFCAB8 (EF-hand calcium binding domain 8)
- MGAM (maltase-glucoamylase)
- FGFBP3 (fibroblast growth factor binding protein 3)
- GLB1L3 (galactosidase beta 1 like 3)
- ARHGAP11B (Rho GTPase activating protein 11B)
- ACER3 (alkaline ceramidase 3)
- PRC1 (protein regulator of cytokinesis 1)
- STX1B (syntaxin 1B)
- P4HTM (prolyl 4-hydroxylase, transmembrane)
- MDFIC (MyoD family inhibitor domain containing)
- H3C6 (H3 clustered histone 6)
- REV1 (REV1 DNA directed polymerase)
- FOXK1 (forkhead box K1)
- LAYN (layilin)
- GRIP1 (glutamate receptor interacting protein 1)
- SRBD1 (S1 RNA binding domain 1)
- SYNPO2L (synaptopodin 2 like)
- ZNF782 (zinc finger protein 782)
- CRIPTO3 (cripto, EGF-CFC family member 3)
- ARRDC4 (arrestin domain containing 4)
- AKR1E2 (aldo-keto reductase family 1 member E2)
- OAZ2 (ornithine decarboxylase antizyme 2)
- HAS2 (hyaluronan synthase 2)
- INTS2 (integrator complex subunit 2)
- ACOT7 (acyl-CoA thioesterase 7)
- LRIG2 (leucine rich repeats and immunoglobulin like domains 2)
- HS3ST1 (heparan sulfate-glucosamine 3-sulfotransferase 1)
- FAM13A (family with sequence similarity 13 member A)
- SESTD1 (SEC14 and spectrin domain containing 1)
- CDK3 (cyclin dependent kinase 3)
- TRIP6 (thyroid hormone receptor interactor 6)
- BEST4 (bestrophin 4)
- TMEM44 (transmembrane protein 44)
- MARVELD2 (MARVEL domain containing 2)
- CDC42SE1 (CDC42 small effector 1)
- NRBP2 (nuclear receptor binding protein 2)
- CCDC61 (coiled-coil domain containing 61)
- STX19 (syntaxin 19)
- DECR2 (2,4-dienoyl-CoA reductase 2)
- RMP64 (ribonuclease MRP subunit p64)
- POU2F1 (POU class 2 homeobox 1)
- GREB1 (growth regulating estrogen receptor binding 1)
- BAG1 (BAG cochaperone 1)
- PKN2 (protein kinase N2)
- PHF6 (PHD finger protein 6)
- LBP (lipopolysaccharide binding protein)
- LCP1 (lymphocyte cytosolic protein 1)
- GNG11 (G protein subunit gamma 11)
- ATP2A1 (ATPase sarcoplasmic/endoplasmic reticulum Ca2+ transporting 1)
- FOXL2NB (FOXL2 neighbor)
- FAAP24 (FA core complex associated protein 24)
- ALDH3A2 (aldehyde dehydrogenase 3 family member A2)
- CTSV (cathepsin V)
- LSR (lipolysis stimulated lipoprotein receptor)
- MAGI2 (membrane associated guanylate kinase, WW and PDZ domain containing 2)
- LTBP4 (latent transforming growth factor beta binding protein 4)
- CFTR (CF transmembrane conductance regulator)
- MLH3 (mutL homolog 3)
- TMEM245 (transmembrane protein 245)
- FKBP4 (FKBP prolyl isomerase 4)
- KLF6 (KLF transcription factor 6)
- CDO1 (cysteine dioxygenase type 1)
- KANK1 (KN motif and ankyrin repeat domains 1)
- RESF1 (retroelement silencing factor 1)
- EIF6 (eukaryotic translation initiation factor 6)
- CNST (consortin, connexin sorting protein)
- HRH2 (histamine receptor H2)
- ACSL4 (acyl-CoA synthetase long chain family member 4)
- TEX14 (testis expressed 14, intercellular bridge forming factor)
- PRSS3 (serine protease 3)
- GPD2 (glycerol-3-phosphate dehydrogenase 2)
- RAMAC (RNA guanine-7 methyltransferase activating subunit)

Gene set: HLA-DRB1
major histocompatibility complex, class II, DR beta 1. HLA-DRB1 belongs to the HLA class II beta chain paralogs. The class II molecule is a heterodimer consisting of an alpha (DRA) and a beta chain (DRB), both anchored in the membrane. It plays a central role in the immune system by presenting peptides derived from extracellular proteins. Class II molecules are expressed in antigen presenting cells (APC: B lymphocytes, dendritic cells, macrophages). The beta chain is approximately 26-28 kDa. It is encoded by 6 exons. Exon one encodes the leader peptide; exons 2 and 3 encode the two extracellular domains; exon 4 encodes the transmembrane domain; and exon 5 encodes the cytoplasmic tail. Within the DR molecule the beta chain contains all the polymorphisms specifying the peptide binding specificities. Hundreds of DRB1 alleles have been described and typing for these polymorphisms is routinely done for bone marrow and kidney transplantation. DRB1 is expressed at a level five times higher than its paralogs DRB3, DRB4 and DRB5. DRB1 is present in all individuals. Allelic variants of DRB1 are linked with either none or one of the genes DRB3, DRB4 and DRB5. There are 4 related pseudogenes: DRB2, DRB6, DRB7, DRB8 and DRB9. [provided by RefSeq, Jul 2008] (NCBI Entrez Gene Database, 3123)
